# CRCGN017_MCF10A.TP53.M_24H:F12

Organism: Homo sapiens
Source: Harmonizome dataset Carcinogenome Chemical Perturbation Carcinogenicity Signatures
Set type: small molecule perturbation
Association: gene-small molecule perturbation associations by differential expression of gene following small molecule perturbation
Measurement: gene expression by L1000 assay

pyrimethamine 11.39 um perturbation at 24 h in MCF10A.TP53.M (Carcinogenome)

Increased expression (26):
- GNAI1 (G protein subunit alpha i1)
- SLC37A4 (solute carrier family 37 member 4)
- MAMLD1 (mastermind like domain containing 1)
- COMP (cartilage oligomeric matrix protein)
- CNRIP1 (cannabinoid receptor interacting protein 1)
- SPAG7 (sperm associated antigen 7)
- HERC6 (HECT and RLD domain containing E3 ubiquitin protein ligase family member 6)
- MINDY1 (MINDY lysine 48 deubiquitinase 1)
- RBP4 (retinol binding protein 4)
- ALDOC (aldolase, fructose-bisphosphate C)
- TRIM6-TRIM34 (TRIM6-TRIM34 readthrough)
- DENND2D (DENN domain containing 2D)
- QTMAN (queuosine-tRNA mannosyltransferase)
- GARRE1 (granule associated Rac and RHOG effector 1)
- TRIM38 (tripartite motif containing 38)
- DHRS1 (dehydrogenase/reductase 1)
- AGR2 (anterior gradient 2, protein disulphide isomerase family member)
- DDX10 (DEAD-box helicase 10)
- GGT5 (gamma-glutamyltransferase 5)
- PGAP2 (post-GPI attachment to proteins 2)
- IFT52 (intraflagellar transport 52)
- CCN3 (cellular communication network factor 3)
- ST6GALNAC2 (ST6 N-acetylgalactosaminide alpha-2,6-sialyltransferase 2)
- HSPB2 (heat shock protein family B (small) member 2)
- RNF113A (ring finger protein 113A)
- HPS5 (HPS5 biogenesis of lysosomal organelles complex 2 subunit 2)

Decreased expression (28):
ADI1, DERA, DSG2, TM9SF3, PPP2R5E, SLC7A5, HOXA5, HSPA1A, MAGI1, CANT1, AURKA, PPRC1, FBXO21, TMEM115, AGPAT5, NOP16, ETS1, SDC1, EMC3, TRIB1, SORBS3, SOCS2, FJX1, TUSC2, COL17A1,
IRF1, EXT1, TENT4A
